CPC008 PC3 24H-ncgc00238551-02-10.0
Homo sapiens, Enrichr library LINCS L1000 Chem Pert

Set type: genes differentially expressed after treatment with a drug or compound
Resource: https://clue.io/

Up-regulated or higher (24):
- ABHD2 (abhydrolase domain containing 2, acylglycerol lipase)
- AKT1 (AKT serine/threonine kinase 1)
- AQP1 (aquaporin 1 (Colton blood group))
- ARHGAP28 (Rho GTPase activating protein 28)
- ARID1A (AT-rich interaction domain 1A)
- ATF1 (activating transcription factor 1)
- BIN3 (bridging integrator 3)
- BLK (BLK proto-oncogene, Src family tyrosine kinase)
- BNC2 (basonuclin zinc finger protein 2)
- CD55 (CD55 molecule (Cromer blood group))
- CDC40 (cell division cycle 40)
- CDKN2D (cyclin dependent kinase inhibitor 2D)
- CYP1A2 (cytochrome P450 family 1 subfamily A member 2)
- FGA (fibrinogen alpha chain)
- HCG4B (HLA complex group 4B)
- HNRNPH3 (heterogeneous nuclear ribonucleoprotein H3)
- IDUA (alpha-L-iduronidase)
- ITIH4 (inter-alpha-trypsin inhibitor heavy chain 4)
- KLF3-AS1 (KLF3 antisense RNA 1)
- MLNR (motilin receptor)
- NOL7 (nucleolar protein 7)
- OTOF (otoferlin)
- PLXDC1 (plexin domain containing 1)
- ZNF91 (zinc finger protein 91)

Down-regulated or lower (22):
COPS8 NMRK1 AOX1 BACE2 CD207 CD86 FERMT2 GRM2 EPB41L1 TSEN2 DOCK6 GPD2 DLEC1 ATP6V0C ALPK1 MRPS16 CDK19 COPS7B MAPKAPK2 TMCO1 NOP14-AS1 MELK
